Organism: Homo sapiens
Source: Enrichr library LINCS L1000 Chem Pert
Set type: genes differentially expressed after treatment with a drug or compound
Resource: https://clue.io/

Up-regulated or higher (125):
HECA, EGFR, P4HA2, SEMA6A, CELF2, ASS1, KLHL24, WNK1, MARCHF8, PBX3, NFIL3, DAPK1, MAP7, CTSS, RARRES1, DYRK3, BAG6, STAT5B, SLC16A4, COBL, ERBB3, HOXA5, ZNF165, KRT5, BDH1,
AKR1C2, ARMCX1, RALGDS, CXCL13, FZD7, CAT, GAS6, GRAMD1C, EDEM1, GOLGB1, STAT6, YPEL5, GPX3, ELF1, CDH1, CLDN8, KRT19, UBR2, CDK19, HEBP1, HMOX1, PERP, ABL1, RAB11FIP1, RND3,
IL6R, LANCL2, CTH, ZSCAN18, QPRT, FAM117A, MFAP5, ZNF331, OSBPL9, RAB9A, ABHD4, CGA, CEBPD, ATP2C1, HSPB8, TUSC3, AKAP9, COBLL1, FXR1, ADAMTS5, CRYAB, TTC39A, IRX5, PCYOX1, BBX,
PNRC1, CCN5, SH3BP5, AKR1C1, HSPD1, FTH1, SOD2, FOXO1, FBN2, SIK1, JADE3, AZGP1, NEU1, PTBP3, GABARAPL1, CES1, FOXO4, CCNG2, GATA3, LITAF, STK26, HMGCR, MAGED2, JAK1, RAPGEF2,
CARMIL1, DNAJB6, SCPEP1, HSPA1A, PDCD4, EPCAM, CCNG1, DDX17, CD24, SNHG32, SPINT2, GCLC, FOSL2, CYB5R2, ECHDC3, ST13, ADH1C, P4HA1, STOM, PBLD, UGDH, AVPI1, MAOA, GPNMB, TMEM47

Down-regulated or lower (121):
ADRB2 AKAP12 AMDHD2 ARHGDIA ASRGL1 ATP6V0E2 BAMBI BHLHE40 C3 CAPN2 CCDC85B CCL2 CDC25A CDC6 CDC7 CDCA4 CDK2 CENPU CKLF CRIP2 CSTA DHRS2 DKK1 DTL DUSP4
DUSP6 DUSP7 ENC1 ENDOD1 ENO1 EPHA2 EPHB2 EPS8 ETV1 ETV5 EZH2 FABP7 FEZ2 FHL1 FOSL1 GALNT6 GINS2 HBB HBEGF HOPX HP HPCAL1 ID1 ID3 IER2
IER3 IGFBP5 IL17RB ITGB1BP1 JAG1 KRT1 LMO3 MAGEA12 MAGEA3 MAGEA6 MAL MCM10 METRN MSLN MSX1 MT1X MT2A MUC5B MYBL2 NEFL NR2F1 NR2F2 NRGN PCSK1 PDGFRA
PEA15 PHLDA1 PHLDA2 PKIA PNMA2 POLE2 POP5 PRIM1 PRKCA PRSS3 PTGS2 PTPN12 PXMP2 RFC4 RFC5 RGS4 RHOB RRM2 RTN1 S100A9 SATB2 SERPINE2 SLC25A11 SOBP SOX9
SPRED2 SPRY2 SPRY4 ST3GAL5 STX1A TFF3 TFPI TFPI2 TGFBI TIMM8B TIPIN TM4SF1 TRIB2 TRIB3 TSEN2 TUBG1 UBR7 VSNL1 WSB2 WT1 ZFP36L1

Set: LJP005 A549 24H-NVP-AUY922-10
